# CRCGN012_HEPG2_24H:K02

Organism: Homo sapiens
Source: Harmonizome dataset Carcinogenome Chemical Perturbation Carcinogenicity Signatures
Set type: small molecule perturbation
Association: gene-small molecule perturbation associations by differential expression of gene following small molecule perturbation
Measurement: gene expression by L1000 assay

2-chloroacetophenone 20.2 um perturbation at 24 h in HEPG2 (Carcinogenome)

Increased expression (54):
MLLT11 CBR3 LCN2 MOK PEX11A BACE2 NOTCH1 INSIG1 CXCL2 OXCT1 CAPN1 KDM5A GRWD1 DENND2D PHKA1 PARP1 MYLK SLC25A13 INPP4B CLPX CHMP6 CARMIL1 EDN1 STX1A PAF1
CSK SATB1 HOXA10 STXBP1 TATDN2 E2F2 CHEK2 SHPK CEBPZ MAMLD1 PPARG CASP10 CBR1 GSTZ1 PTGS2 CCDC85B PSMD8 HLA-DMA LOXL1 RIPK4 CXCR4 DIPK1A DNTT HDGFL3 ATP2A3
MMAB HSPA8 IL1RAP POLG2

Decreased expression (42):
SLC35F2, DHRS7, SLC5A6, PKIG, NGRN, SPAG4, TSEN2, TCTN1, RPIA, FASTKD5, RPS5, NVL, FIS1, DYNLT3, CST7, PLA2G4C, REEP5, PSMB8, ZDHHC6, SUPV3L1, CDC25B, HERPUD1, WDR7, TCAP, NCK1,
CCDC86, IL32, PPOX, PMCH, RNF167, TASOR, PMF1-BGLAP, TMEM50A, YME1L1, YIPF1, PMS1, RPS6KB2, ACOT9, PSMD5, ELANE, TP53BP1, SESN1
